phensuximide-3521
Homo sapiens, Harmonizome dataset CMAP Signatures of Differentially Expressed Genes for Small Molecules

Set type: small molecule perturbation
Association: gene-small molecule associations by differential expression of gene following small molecule perturbation
Measurement: gene expression by microarray

Increased expression (97):
- ACP3 (acid phosphatase 3)
- ADAMTS20 (ADAM metallopeptidase with thrombospondin type 1 motif 20)
- ADAMTSL4 (ADAMTS like 4)
- AKAP8L (A-kinase anchoring protein 8 like)
- ALDH3B1 (aldehyde dehydrogenase 3 family member B1)
- AMBP (alpha-1-microglobulin/bikunin precursor)
- ARFGEF2 (ARF guanine nucleotide exchange factor 2)
- ARHGAP35 (Rho GTPase activating protein 35)
- ATAT1 (alpha tubulin acetyltransferase 1)
- B3GNT4 (UDP-GlcNAc:betaGal beta-1,3-N-acetylglucosaminyltransferase 4)
- BMP6 (bone morphogenetic protein 6)
- CACNA1D (calcium voltage-gated channel subunit alpha1 D)
- CARTPT (CART prepropeptide)
- CD300C (CD300c molecule)
- CD34 (CD34 molecule)
- CD40LG (CD40 ligand)
- CDC25C (cell division cycle 25C)
- CDKN2D (cyclin dependent kinase inhibitor 2D)
- COPZ2 (coat protein complex I subunit zeta 2)
- DGKE (diacylglycerol kinase epsilon)
- DMP1 (dentin matrix acidic phosphoprotein 1)
- DNAJB12 (DnaJ heat shock protein family (Hsp40) member B12)
- DSC3 (desmocollin 3)
- DSCAM (DS cell adhesion molecule)
- DUSP6 (dual specificity phosphatase 6)
- ELOA2 (elongin A2)
- EML2 (EMAP like 2)
- ENTPD4 (ectonucleoside triphosphate diphosphohydrolase 4)
- FADS2 (fatty acid desaturase 2)
- FASLG (Fas ligand)
- FBXO41 (F-box protein 41)
- FCGBP (Fc gamma binding protein)
- FRMPD4 (FERM and PDZ domain containing 4)
- FSTL1 (follistatin like 1)
- FZR1 (fizzy and cell division cycle 20 related 1)
- GSK3A (glycogen synthase kinase 3 alpha)
- HDAC5 (histone deacetylase 5)
- ICOSLG (inducible T cell costimulator ligand)
- IFT140 (intraflagellar transport 140)
- IL2RG (interleukin 2 receptor subunit gamma)
- INHBA (inhibin subunit beta A)
- KRT31 (keratin 31)
- KRT4 (keratin 4)
- LOC79999
- LRCH4 (leucine rich repeats and calponin homology domain containing 4)
- MAL (mal, T cell differentiation protein (MAL blood group))
- MEAK7 (MTOR associated protein MEAK7)
- NCR2 (natural cytotoxicity triggering receptor 2)
- NFKBIL1 (NFKB inhibitor like 1)
- NHERF4 (NHERF family PDZ scaffold protein 4)
- NPFF (neuropeptide FF-amide peptide precursor)
- OAS2 (2'-5'-oligoadenylate synthetase 2)
- OAS3 (2'-5'-oligoadenylate synthetase 3)
- PBOV1 (prostate and breast cancer overexpressed 1)
- PDE6B (phosphodiesterase 6B)
- PRB1 (proline rich protein BstNI subfamily 1)
- PXDC1 (PX domain containing 1)
- RAB3IL1 (RAB3A interacting protein like 1)
- RGS14 (regulator of G protein signaling 14)
- RND1 (Rho family GTPase 1)
- RPS3A (ribosomal protein S3A)
- RSPH14 (radial spoke head 14 homolog)
- SCUBE3 (signal peptide, CUB domain and EGF like domain containing 3)
- SDC2 (syndecan 2)
- SDHD (succinate dehydrogenase complex subunit D)
- SEMA4G (semaphorin 4G)
- SFI1 (SFI1 centrin binding protein)
- SLC1A4 (solute carrier family 1 member 4)
- SLC25A30 (solute carrier family 25 member 30)
- SLC2A3 (solute carrier family 2 member 3)
- SLC34A2 (solute carrier family 34 member 2)
- SLC7A8 (solute carrier family 7 member 8)
- SOX15 (SRY-box transcription factor 15)
- SP110 (SP110 nuclear body protein)
- SSTR5 (somatostatin receptor 5)
- STS (steroid sulfatase)
- SUSD5 (sushi domain containing 5)
- SWAP70 (switching B cell complex subunit SWAP70)
- SYBU (syntabulin)
- TCEAL9 (transcription elongation factor A like 9)
- TCIM (transcriptional and immune response regulator)
- TEX15 (testis expressed 15, meiosis and synapsis associated)
- TFAP2B (transcription factor AP-2 beta)
- TM4SF5 (transmembrane 4 L six family member 5)
- TMPRSS4 (transmembrane serine protease 4)
- TOP3B (DNA topoisomerase III beta)
- TRIM14 (tripartite motif containing 14)
- TRMO (tRNA methyltransferase O)
- TTC38 (tetratricopeptide repeat domain 38)
- TUBBP5 (tubulin beta pseudogene 5)
- UNC5B (unc-5 netrin receptor B)
- UPK2 (uroplakin 2)
- VTCN1 (V-set domain containing T cell activation inhibitor 1)
- WDR1 (WD repeat domain 1)
- ZNF280A (zinc finger protein 280A)
- ZNF358 (zinc finger protein 358)
- ZNF609 (zinc finger protein 609)

Decreased expression (99):
- ACSF2 (acyl-CoA synthetase family member 2)
- ADAP2 (ArfGAP with dual PH domains 2)
- ADGRE5 (adhesion G protein-coupled receptor E5)
- AGPAT3 (1-acylglycerol-3-phosphate O-acyltransferase 3)
- ALKBH4 (alkB homolog 4, lysine demethylase)
- ALPK1 (alpha kinase 1)
- ARHGEF16 (Rho guanine nucleotide exchange factor 16)
- C19orf73 (chromosome 19 open reading frame 73)
- C1QTNF3 (C1q and TNF related 3)
- CBX8 (chromobox 8)
- CCDC68 (coiled-coil domain containing 68)
- CCDC85C (coiled-coil domain containing 85C)
- CCS (copper chaperone for superoxide dismutase)
- CORT (cortistatin)
- CRY2 (cryptochrome circadian regulator 2)
- CRYBB2P1 (crystallin beta B2 pseudogene 1)
- CTSF (cathepsin F)
- CWF19L1 (CWF19 like cell cycle control factor 1)
- DEAF1 (DEAF1 transcription factor)
- DFFB (DNA fragmentation factor subunit beta)
- DIP2A (DIP2 acetate--CoA ligase A)
- DYRK3 (dual specificity tyrosine phosphorylation regulated kinase 3)
- EFNA3 (ephrin A3)
- ELOVL4 (ELOVL fatty acid elongase 4)
- EMSY (EMSY transcriptional repressor, BRCA2 interacting)
- ERO1A (endoplasmic reticulum oxidoreductase 1 alpha)
- ETAA1 (ETAA1 activator of ATR kinase)
- FBXL6 (F-box and leucine rich repeat protein 6)
- FBXW12 (F-box and WD repeat domain containing 12)
- FLNC (filamin C)
- FRMD1 (FERM domain containing 1)
- GINS4 (GINS complex subunit 4)
- GSTA4 (glutathione S-transferase alpha 4)
- GTPBP2 (GTP binding protein 2)
- GUSBP3 (GUSB pseudogene 3)
- H2AC15 (H2A clustered histone 15)
- H2BC17 (H2B clustered histone 17)
- HNRNPUL2 (heterogeneous nuclear ribonucleoprotein U like 2)
- INO80D (INO80 complex subunit D)
- KDM5C (lysine demethylase 5C)
- KIF13B (kinesin family member 13B)
- KIFAP3 (kinesin associated protein 3)
- KLF7 (KLF transcription factor 7)
- LAX1 (lymphocyte transmembrane adaptor 1)
- LINC00339 (long independently transcribed non-coding RNA 339)
- LRCH1 (leucine rich repeats and calponin homology domain containing 1)
- MAGEA3 (MAGE family member A3)
- MAP4K2 (mitogen-activated protein kinase kinase kinase kinase 2)
- MBNL3 (muscleblind like splicing regulator 3)
- MICALL2 (MICAL like 2)
- MITF (melanocyte inducing transcription factor)
- MOGS (mannosyl-oligosaccharide glucosidase)
- NDST2 (N-deacetylase and N-sulfotransferase 2)
- NFE2L3 (NFE2 like bZIP transcription factor 3)
- NOL12 (nucleolar protein 12)
- NPFFR1 (neuropeptide FF receptor 1)
- NPTX1 (neuronal pentraxin 1)
- P3H1 (prolyl 3-hydroxylase 1)
- PALM (paralemmin)
- PARP12 (poly(ADP-ribose) polymerase family member 12)
- PDIA3 (protein disulfide isomerase family A member 3)
- PLD3 (phospholipase D family member 3)
- PNPLA6 (patatin like domain 6, lysophospholipase)
- PODXL2 (podocalyxin like 2)
- POPDC3 (popeye domain cAMP effector 3)
- PPT2 (palmitoyl-protein thioesterase 2)
- PRRG4 (proline rich and Gla domain 4)
- R3HCC1L (R3H domain and coiled-coil containing 1 like)
- RASL11B (RAS like family 11 member B)
- RLN1 (relaxin 1)
- RNF126P1 (ring finger protein 126 pseudogene 1)
- RPAP1 (RNA polymerase II associated protein 1)
- RPL10L (ribosomal protein L10 like)
- SLC25A21 (solute carrier family 25 member 21)
- SMA4
- SP1 (Sp1 transcription factor)
- SREK1IP1 (SREK1 interacting protein 1)
- SRPX (sushi repeat containing protein X-linked)
- STARD3 (StAR related lipid transfer domain containing 3)
- TENT5C (terminal nucleotidyltransferase 5C)
- TET3 (tet methylcytosine dioxygenase 3)
- TIMM50 (translocase of inner mitochondrial membrane 50)
- TMLHE (trimethyllysine hydroxylase, epsilon)
- TRAPPC14 (trafficking protein particle complex subunit 14)
- TRIM25 (tripartite motif containing 25)
- TRPM4 (transient receptor potential cation channel subfamily M member 4)
- TSGA10 (testis specific 10)
- UBQLN4 (ubiquilin 4)
- UPP1 (uridine phosphorylase 1)
- VAX2 (ventral anterior homeobox 2)
- VGF (VGF nerve growth factor inducible)
- WLS (Wnt ligand secretion mediator)
- XKR8 (XK related 8)
- ZC3H3 (zinc finger CCCH-type containing 3)
- ZCWPW1 (zinc finger CW-type and PWWP domain containing 1)
- ZFAND3 (zinc finger AN1-type containing 3)
- ZNF205 (zinc finger protein 205)
- ZNF652 (zinc finger protein 652)
- ZNF701 (zinc finger protein 701)
